Gene set: LJP009 MCF7 24H-KIN001-055-0.37
Species: Homo sapiens
Database: Enrichr library LINCS L1000 Chem Pert
Set type: genes differentially expressed after treatment with a drug or compound
Resource: https://clue.io/

Up-regulated or higher (35):
IL13RA2, RSF1, ACTN1, HPGD, PALLD, DKK1, MYRF, SLC15A2, TSC22D1, ACSL5, PAK1, CALML4, LGALS2, LGALS8, TPM2, TFCP2, C4BPA, SLC5A3, EIF4G1, CDC42EP3, RGS2, NELL2, PRAME, SRC, F5,
PRKAG2, KCTD14, S100A6, DACH1, GPER1, NPR3, CCN2, HDAC9, AKR1C3, TM4SF1

Down-regulated or lower (23):
- FABP4 (fatty acid binding protein 4)
- MAFB (MAF bZIP transcription factor B)
- MAB21L2 (mab-21 like 2)
- FABP7 (fatty acid binding protein 7)
- THBS1 (thrombospondin 1)
- FCGBP (Fc gamma binding protein)
- CXCL12 (C-X-C motif chemokine ligand 12)
- DLK1 (delta like non-canonical Notch ligand 1)
- FOSB (FosB proto-oncogene, AP-1 transcription factor subunit)
- IGL (immunoglobulin lambda locus)
- TMEM45A (transmembrane protein 45A)
- PLK1 (polo like kinase 1)
- S100P (S100 calcium binding protein P)
- CFD (complement factor D)
- CBS (cystathionine beta-synthase)
- IGFBP4 (insulin like growth factor binding protein 4)
- IGFBP5 (insulin like growth factor binding protein 5)
- FABP5 (fatty acid binding protein 5)
- IGFBP7 (insulin like growth factor binding protein 7)
- CTSG (cathepsin G)
- LYN (LYN proto-oncogene, Src family tyrosine kinase)
- MKNK2 (MAPK interacting serine/threonine kinase 2)
- F3 (coagulation factor III, tissue factor)
